F-1061-0166
Homo sapiens, Enrichr library LINCS L1000 Chem Pert Consensus Sigs

Set type: genes differentially expressed after treatment with a drug or compound
Resource: https://maayanlab.cloud/sigcom-lincs/#/Download

Up-regulated or higher (250):
CD3D, NQO1, DDR2, S100P, ITM2A, DKK1, TGFBI, GMFG, ABCC4, PTPRN2, SQSTM1, F2RL1, GAREM1, GNPDA1, HSD17B11, MAFB, B4GALT5, ALOX5AP, CDKN1A, ABCC1, TESC, CEBPA, CD44, SLC35D2, STC1,
BPIFA1, TM9SF3, NRP1, ACAA2, AKR1B10, LCP2, EPHX1, VAT1, NKX3-1, SERINC5, GCLM, FGG, PELO, LHFPL2, ZFPM2, NRCAM, MLPH, CD163, FGF13, IGF2BP3, TMEM176A, BAG3, SLC7A11, MSMB, ST6GALNAC2,
TMEM176B, TRIM16, ABCB6, MAP1B, LYPD1, RPS4Y1, TGIF1, HSPA1A, HTATIP2, C3AR1, FPR1, CFI, RAP2B, PCOLCE2, CLEC2B, HSPA8, CEMIP, AKR1C3, HAMP, C1QA, LAMA3, GALNT10, FHOD3, CRISP3, PDGFRA,
POLR2I, LPAR6, CORO1A, CACYBP, TFPI, TMPRSS4, KEAP1, FZD7, DNAJB4, AKR1B1, CLEC7A, NID2, EPS8, ALDH3A2, FYB1, NQO2, PLIN2, TOR1A, COL1A2, LGALS3, CPT1A, IL1R1, SPRY2, DNAJB1, SPRED2,
LBH, IL1B, SLIT2, SMS, DENND1B, SLC16A4, PIR, ALDH3A1, DPYD, ADIRF, GATA6, LGALS3BP, HMOX1, CRIPT, OPN3, CES1, UGDH, DMBT1, IFT27, KRT13, MDK, GPX2, GLUL, CD55, SERPINA1,
TM4SF1, RXRA, PLAT, APOC1, ID3, LY96, COL6A3, WDTC1, BDKRB1, HSPA6, LSM5, NUDT9, PRKCA, ABCC5, CD300A, COCH, KYNU, STK17A, PLPP3, ID1, FOXF2, BPHL, BCAS3, TMOD1, GALNT6,
ADH5, IVNS1ABP, STAR, DDIT4, STOM, PGD, MUC5AC, HSPH1, CTSA, RGS17, TXNRD1, PRR4, IDH1, EPCAM, ALDH1A3, DNAJA1, PLAC8, FTH1, BLVRB, GULP1, GDF15, POPDC3, LAMA4, FCGBP, STN1,
KLF2, CAST, MXI1, RCBTB2, ME1, UPP1, MS4A6A, IER5, MAST4, C1S, AQP3, CEACAM6, RGS4, C7, FGL2, G6PD, SPATA7, CX3CR1, SLC48A1, ARG2, SLC38A6, MUC5B, TFF3, CEACAM5, SPRR3,
CLIC1, FZD10, TBXA2R, SERPINH1, POLD4, AGTR1, IGFBP6, S100A11, NR0B1, SLC7A7, ABHD2, TBX2, AKR1C2, ANGPTL4, TMEM14A, STEAP1, PAMR1, RAP1GAP, ITGB5, THBD, ABCC3, IFI16, KIF14, ADM, PLCB1,
NDRG1, C1QB, PTEN, NPR2, DYNLRB1, HGF, CHST15, FAR2, LXN, DLK1, E2F2, TRIOBP, ABHD4, ATP9A, PSAP, VPS28, ADORA2B, TACC2, SERPINB1, AKR1C1, GCLC, PLPP2, SLC2A3, ACTA2, ADGRG2

Down-regulated or lower (245):
ACAA1, ACACA, ACSL1, ADAMDEC1, ADAMTS1, ADGRA3, ALDOA, ALDOC, ANKRD28, ANOS1, ANXA3, AQP1, AQP4, ARF3, ARHGAP29, ARL5A, ARPP19, ASPN, ASS1, BANK1, BCL2, BCLAF1, BHLHE40, BIRC3, BTBD3,
BTG3, CA2, CAPG, CCL18, CCL2, CCN1, CCN2, CCNC, CD19, CDK5R1, CENPU, CEP70, CFB, CHERP, CHN1, CHRDL1, CIAO3, CKB, CLDN1, CLIC3, CLIC5, CNN3, COL11A1, CSF2RB, CST6,
CTSG, CTSK, CWH43, CX3CL1, CXADR, CXCL10, CXCL11, CXCL13, CXCL14, CXCL2, DBI, DDX21, DEPTOR, DHCR24, DHCR7, DNAJA3, DNAJC6, DOCK9, DPP8, DSG1, DSP, DUT, DYNC1I2, EFHD1, EHF,
EIF2S3, EIF5A, EIF5B, EPB41L4B, EPS8L2, ERGIC2, FABP4, FABP7, FAM107A, FARP1, FASN, FASTKD1, FBXW7, FGFR3, FLG, FLNB, FNDC3B, GABRP, GAS1, GBP1, GCG, GNAS, GPC4, GPM6A, GPM6B,
GRAMD2B, GREM1, GRIA2, GUCY1A1, HAT1, HIGD1A, HLA-B, HMG20B, HMGCS1, HNRNPL, HOPX, ICAM1, IDH2, IDI1, IFIH1, IL32, IRF8, ITGA6, ITGAV, JADE1, KCTD5, KIF20A, KIF5C, KLK5, KLK7,
KRT10, KRT14, KRT2, KRT23, KRT7, LAMP3, LDLR, LGALS1, LIMK2, LIPG, LMO3, LPIN1, LRIG1, LRRN3, LSS, LTF, MACF1, MAP7, MFAP5, MSMO1, MT1E, MXRA5, MYBL1, MYO5C, NAB1,
NAP1L3, NAT1, NDUFA5, NEBL, NFIB, NFKBIA, NPR3, NRXN3, NUSAP1, NXN, OLA1, ORC1, PAX5, PCK1, PCLO, PDPK1, PDZK1, PEG10, PIEZO1, PIH1D1, PIK3R1, PILRB, PIP, PLAGL1, PLEKHA1,
PLK1, PMS1, PNOC, POLR2L, PON2, PON3, POSTN, POU2AF1, PRKACB, PRKCZ, PROM1, PSAT1, PSIP1, PTCH1, PTGER3, PTPRZ1, QDPR, RAB4A, RCAN1, RELB, S100A7, S100A8, S100A9, SC5D, SCGB1D2,
SCGB2A2, SCUBE2, SDC2, SDC3, SDF4, SELENOP, SEMA6A, SERPINB7, SERPINI1, SLC5A6, SMAD1, SNRNP70, SOSTDC1, SP3, SPINK2, SPON1, SPP1, SQLE, SST, STK26, SUB1, SUPV3L1, TARDBP, TFEB, TFRC,
TGFBR3, TMEM45A, TMPRSS3, TNC, TNFRSF17, TNS3, TPD52, TPSAB1, TPSB2, TRPS1, TXNDC9, TYRP1, UBE2N, UGT2B17, VPS72, VSNL1, VTCN1, WDR45B, YME1L1, ZBTB18
